Gene list: TK1
Species: Homo sapiens
Database: Harmonizome dataset LINCS L1000 CMAP CRISPR Knockout Consensus Signatures
Description: thymidine kinase 1, soluble.  (NCBI Entrez Gene Database, 7083)
Link: https://ncbi.nlm.nih.gov/gene/7083
Set type: gene perturbation
Association: gene-gene associations by differential expression of gene A following perturbation of gene B
Measurement: gene expression by L1000 assay

Increased expression (238):
RPS4Y1 RGCC GNAS MAGEA3 LTF DRC9 EFNA1 S100A9 CD9 XIC UBE2L6 ATF3 CSTA OXA1L CA2 DLK1 SRPX HLA-DQA1 S100A8 RTN2 LCP1 IDH2 GLUL S100A7 KRT15
AKR1C2 TUBB2A DAZAP2 IFI6 GPRC5A SPARC SOX9 CXCL10 MLF1 NUPR1 IRF6 GMDS RAI14 HEY1 KLK10 IFIT1 FHL1 GPX1 ARHGEF40 PCNA SYNM CRIP1 CLEC2B SPR CCNB1IP1
CD52 ISG15 EZR BIRC3 EMP1 GRB7 ISG20 EIF5A SLPI BAMBI HSPB1 MX1 KRT5 ACP5 EGR1 S100A14 RNASE6 EYA2 MAL ETHE1 DEPP1 FXYD3 ATP6V1F GJA1 GPX3
HLA-DMB SDC4 IFI27 MAP4K4 IFI44 CD59 PDZRN3 MAB21L1 FEZ1 DIPK1A CFD PRAME NKX3-1 TMC5 MXRA7 FN1 PLCB1 CD1E LAMP3 RNF167 HERC6 KRT16 BAG3 KRT7 RELN
FTH1 DOCK4 BCHE ALDH1A3 TFAP2C SSX1 GPX7 ZW10 CHRDL1 KRT14 CIAO3 ZNHIT1 COMMD3 TNC S100A10 APOBEC3B SLC6A8 MDK FIS1 WFDC2 PDZK1IP1 MMP11 DDIT3 SERPINB6 TRIM29
MAFB ATP9A MGLL PSAP RSL1D1 AUTS2 LIMCH1 IFIH1 TSPAN1 PKIG ARMCX6 PUF60 F3 CD82 SERPINF1 PCOLCE MGST3 LTBP2 RASGRP1 AXL NMU SLC7A7 GABRP MN1 GRN
LPAR6 EIF2S3 MAB21L2 ADAMTS1 LGALS2 KRT6B CITED2 REEP5 MAGEA1 BCL11A PI3 LTB MICA BHLHE41 VWF MAGEA12 RTP4 SAT1 BIK IKBKE CD3D CYP27B1 ENO2 ACKR3 NEU1
CEACAM6 OAS2 MUC16 PROM1 CSRP2 RAB5C OSBPL1A IGFBP6 MNDA CCP110 KLK11 CDC42 SOD2 ACP1 GABRE SCARA3 VAMP8 EVI2A CD1B GPM6A NRIP3 PFKFB3 CHI3L2 CD34 NVL
SLC22A4 USP18 MUC5B IMPDH2 ESRP1 H2BC5 TGFBI OSER1 H2AC25 IFI16 RGS10 H2AC6 SOBP SLC31A2 GIMAP4 A2M UQCRC2 HMGA1 COX7A2L VTCN1 TIMP4 TRIB3 POLR2D DNAJA1 LGALS3BP
PEA15 SMTN DKK3 CETN2 GLRX ALDH3B1 CD1A CCR2 SH3BP4 CLCA2 CD44 AKR1C1 LAMB1

Decreased expression (219):
STK10, SCG5, DHRS2, GOLGA8A, PCP4, TGFBR3, SLC38A1, ADGRL2, NUSAP1, MATN2, GOLGA8H, ABAT, GAS1, CXCL11, CXCL14, ESR1, GGH, KDM5D, RHOBTB3, CXCL12, GPX2, MAP7, TPD52, EIF1AY, ALB,
TIMP3, IGF2BP3, UGDH, SPINK1, SORL1, CD55, KCNJ16, ENPP1, NR2F1, TFF1, TIMM9, RHOB, C7, CXCL9, SELENOP, NCAM1, ARID4A, SLC19A2, ZBTB20, PTGIS, MPPED2, GCH1, CHD9, GPC3, PHACTR2,
PKP2, NSG1, WT1, ADGRG2, NOVA1, HS2ST1, LSM5, HNRNPA3, DDX3Y, PLOD2, CASP10, OXTR, DCPH1, SLC25A13, SEMA3C, COL3A1, MICAL2, CXCL6, CALB1, HOMER1, RNF128, PDGFD, HEATR1, TXNDC9, CPE,
FABP1, MEN1, CADM1, XYLT1, CITED1, PTP4A1, MYO6, CYFIP2, KANK1, NPTN, PCDH9, PODXL, TMCC1, BRD4, DUSP5, RUFY3, LIPG, TCTA, ITPR1, ID4, PRKAR1A, ANKS1A, AOX1, ZNF91, TRAPPC3,
FGFR1, DDX10, PPP2R5E, PLAT, PDE10A, SEMA5A, LGALS13, DEFA5, POGLUT2, PTN, MBNL2, TDO2, CDO1, PDLIM3, HAS2, SORBS1, TSPYL5, SACS, FUT8, SMPDL3A, TESC, CKS2, SLC7A1, ACD, ZMIZ1,
GLS, ACTC1, SCAF4, TPBG, NAT1, SLCO1B3, CPVL, CPS1, IL32, PLAGL1, LY96, E2F2, ZBTB16, CRISPLD2, LRP4, LPP, APOB, DHFR, PCSK1, ANPEP, ALDH1A1, CHD7, TBC1D9, H2BC12, CDH2,
SPRY2, BASP1, MOCOS, LSAMP, LAMP5, WWC3, PAWR, CHN2, ZCCHC24, AIM2, GATA6, PLA2G2A, POSTN, MAP4K3, NR2F2, H1-2, TENM3, RBM26, PLS1, REG3A, CHAC1, UBL3, TAGLN, ASNS, H2BC9,
PURA, PDLIM7, SERPINA7, PCCA, AGR2, SEPTIN7, LECT2, CELF2, NLGN4X, ADAMTSL3, SCUBE2, SLC16A1, G3BP1, PLEKHF2, DPT, GZMA, HPD, KANK2, PLIN2, KIF14, SETBP1, SUCLG2, SFRP4, MPDZ, TLE2,
TUBB2B, ZFP36L1, CLIC5, NBPF10, NPTX2, LGR4, MS4A12, IPO5, RORA, CRISP3, FAM120A, PLXNC1, ZBTB1, BLTP2, IGFBP1, TSPAN12, NLGN4Y, DES, SNX1
